CPC006 DV90 6H-ingenol 3, 20-dibenzoate-10.0
Homo sapiens, Enrichr library LINCS L1000 Chem Pert

Set type: genes differentially expressed after treatment with a drug or compound
Resource: https://clue.io/

Up-regulated or higher (76):
ABHD4, ACO2, ADAMTS7, ADD3, AHCYL2, AK2, APEH, ARHGAP25, ASIC2, ATP11B, ATRAID, BAHCC1, BCAT1, BTBD7, BUB1, CA14, CCKBR, CCND1, CCR9, CD24, CD3G, CD4, CDH10, CDK17, CEP72,
CEP76, CETN1, CHN2, CLIP1, DMPK, DNAJB4, DTNA, DYRK1B, ERBB3, FBXO9, FOXN3, GATA1, GJB3, GMDS, GOLGA2, GPC1, HACL2, HCN2, HLTF, HSD17B11, HTR5A, IGFBP1, IGKC, INF2, INHBE,
INTS3, IPO9, KLF9, KNG1, KRT31, LAMB4, MAMLD1, MRPL11, MTCL1, MVB12B, NCK1, NPAS2, OR10J1, PPIL2, PRL, PTMA, SH3BP5, ST8SIA3, TAF6, TALDO1, TANC2, TNFAIP8, TP53, TPI1, UCP3,
ZNF443

Down-regulated or lower (55):
- ABCB6 (ATP binding cassette subfamily B member 6 (LAN blood group))
- ABCC6 (ATP binding cassette subfamily C member 6)
- ABCD3 (ATP binding cassette subfamily D member 3)
- ABCF1 (ATP binding cassette subfamily F member 1)
- ABR (ABR activator of RhoGEF and GTPase)
- ACRV1 (acrosomal vesicle protein 1)
- AGPAT1 (1-acylglycerol-3-phosphate O-acyltransferase 1)
- ALDH4A1 (aldehyde dehydrogenase 4 family member A1)
- ALDH6A1 (aldehyde dehydrogenase 6 family member A1)
- AMOT (angiomotin)
- ARMC8 (armadillo repeat containing 8)
- ATF7IP (activating transcription factor 7 interacting protein)
- CCDC170 (coiled-coil domain containing 170)
- CCND2 (cyclin D2)
- CDC42BPA (CDC42 binding protein kinase alpha)
- CLPTM1 (CLPTM1 regulator of GABA type A receptor forward trafficking)
- CPNE6 (copine 6)
- CPOX (coproporphyrinogen oxidase)
- CRYZ (crystallin zeta)
- CX3CL1 (C-X3-C motif chemokine ligand 1)
- DEFB1 (defensin beta 1)
- EI24 (EI24 autophagy associated transmembrane protein)
- EPB41L1 (erythrocyte membrane protein band 4.1 like 1)
- EXOSC4 (exosome component 4)
- FBXO21 (F-box protein 21)
- FTSJ1 (FtsJ RNA 2'-O-methyltransferase 1)
- GABBR2 (gamma-aminobutyric acid type B receptor subunit 2)
- HNRNPD (heterogeneous nuclear ribonucleoprotein D)
- HSPA13 (heat shock protein family A (Hsp70) member 13)
- IDH2 (isocitrate dehydrogenase (NADP(+)) 2)
- ITCH (itchy E3 ubiquitin protein ligase)
- KCNK7 (potassium two pore domain channel subfamily K member 7)
- KDSR (3-ketodihydrosphingosine reductase)
- LHFPL6 (LHFPL tetraspan subfamily member 6)
- MAPKAPK5 (MAPK activated protein kinase 5)
- NT5DC2 (5'-nucleotidase domain containing 2)
- NTRK2 (neurotrophic receptor tyrosine kinase 2)
- OGT (O-linked N-acetylglucosamine (GlcNAc) transferase)
- PLP1 (proteolipid protein 1)
- PLXDC1 (plexin domain containing 1)
- PLXNA1 (plexin A1)
- PODXL (podocalyxin like)
- PTPRA (protein tyrosine phosphatase receptor type A)
- PTPRK (protein tyrosine phosphatase receptor type K)
- RFPL2 (ret finger protein like 2)
- RFX1 (regulatory factor X1)
- RNASEH2A (ribonuclease H2 subunit A)
- SERPINB3 (serpin family B member 3)
- SIKE1 (suppressor of IKBKE 1)
- SLC22A1 (solute carrier family 22 member 1)
- SLC38A6 (solute carrier family 38 member 6)
- SLC3A2 (solute carrier family 3 member 2)
- SMYD3 (SET and MYND domain containing 3)
- SSTR3 (somatostatin receptor 3)
- ZNF768 (zinc finger protein 768)
